Organism: Homo sapiens
Source: Enrichr library LINCS L1000 Chem Pert
Set type: genes differentially expressed after treatment with a drug or compound
Resource: https://clue.io/

Up-regulated or higher (43):
ADAM17, AKAP13, ANKRD12, APOOL, ATP6V0E1, ATXN2, CASKIN2, CCDC144A, CD81, CLCNKB, CLN3, COPZ1, CRELD2, CTSE, CYP1A2, DENND2D, DHDDS, EP300, EPS8L1, FOXO3, FRZB, FTSJ1, HUS1, IREB2, LAMB4,
LIPA, MRM2, MVB12B, NPEPL1, NR4A2, OPRM1, PKLR, PKP3, PLXNB2, PRDM2, PTMA, REEP4, RREB1, SLC26A1, SYNRG, TBC1D1, TMT1A, XK

Down-regulated or lower (16):
- ACRV1 (acrosomal vesicle protein 1)
- ALPL (alkaline phosphatase, biomineralization associated)
- APOC4 (apolipoprotein C4)
- ARHGAP25 (Rho GTPase activating protein 25)
- ASIC3 (acid sensing ion channel subunit 3)
- CADM4 (cell adhesion molecule 4)
- CRYBB2P1 (crystallin beta B2 pseudogene 1)
- CUL2 (cullin 2)
- DCUN1D4 (defective in cullin neddylation 1 domain containing 4)
- DHRS2 (dehydrogenase/reductase 2)
- DNAJC4 (DnaJ heat shock protein family (Hsp40) member C4)
- EI24 (EI24 autophagy associated transmembrane protein)
- HFE (homeostatic iron regulator)
- SGCB (sarcoglycan beta)
- TPD52L2 (TPD52 like 2)
- TSEN2 (tRNA splicing endonuclease subunit 2)

Set: CPC016 NPC 24H-gw 843682x-10.0
